Organism: Homo sapiens
Source: CM4AI KOLF21J CRISPRi Gene Perturbation Atlas, Harmonizome

Up-regulated genes (228):
ABRA, ACTL8, ACTR6, ACVRL1, ADAM18, ADAMTSL2, AKAP10, AKNAD1, ALDH1A1, ANGPTL3, ANKS4B, APOBEC4, APOC2, ARHGEF38, ASB10, ASCL5, ATOH1, ATP4A, ATXN1L, AVPR1B, AZGP1, B4GALNT2, BHLHA9, BICDL1, BMP3,
BOP1, BRDT, BRF1, BSX, BYSL, C15orf62, C1QTNF9B, C8orf90, CABP4, CAPSL, CARNS1, CCDC184, CCDC190, CCDC9B, CD46, CELA1, CFAP107, CIBAR1, CIMIP2A, CLDN34, CLEC6A, CLEC7A, CNGB1, COL15A1, COPZ2,
CTRB1, CTSV, CYP2A13, CYP2D6, CYP3A43, DBX2, DDO, DEPP1, DEPTOR, DNAH8, DNAH9, DNASE1L2, DPRX, DRICH1, DUXB, DYNAP, EDDM3A, EGR2, ELF3, ELOA2, ESX1, EXTL1, FAM167A, FAM217A, FARP2,
FCN1, FGL2, FGR, FKBP1C, FLACC1, FOXG1, FSHR, FUT2, GGT5, GH1, GLT6D1, GP5, GPC5, GPR12, GREM1, HAPLN2, HBA1, HBG2, HEATR9, HES4, HEY2, HKDC1, HLA-DQB2, HNF4A, HOXD1,
HOXD13, HRH3, HSD3B2, HSD3B7, HSPA9, IL19, INSRR, IRX1, KCNC2, KCNN4, KLK12, KLK6, KLLN, LCN15, LGR5, LITAFD, MAB21L3, MAGED4, MBOAT4, MEIOSIN, MGAM, MLC1, MNDA, MOV10L1, MS4A7,
MSH5, MTMR12, MUC17, MYBPC3, MYCL, NANOS2, NEK3, NEUROD1, NOBOX, NOTCH2NLR, NPY1R, NR3C1, NR4A3, NRAS, OLIG3, OR2AG2, OR2AT4, OR52A5, OR6F1, P2RY2, PACS2, PASD1, PCDHA1, PCDHGB4, PCYT2,
PHOSPHO1, PIK3R3, PKHD1L1, PKNOX2, PLD5, PNMA5, PPP4R3A, PRKAR2B, PRND, PRRT1B, PRSS55, RAD21L1, RAET1E, RAMAC, RAPGEF3, RASGRF1, REN, RESP18, RGS11, RGSL1, RIIAD1, SARAF, SCN9A, SCNN1B, SFT2D3,
SFTA2, SHB, SIGMAR1, SLC10A5, SLC16A13, SLC22A16, SLC22A7, SLX4, SMIM32, SMIM43, SMPX, SOX14, SPATA4, SPATA9, SPINDOC, SPINK6, SPMIP11, SPPL2A, SQOR, SRMS, ST3GAL4, ST8SIA4, SULT2B1, SYCP1, SYTL5,
TBATA, TDO2, TEX26, TGM1, TGM7, THSD1, TLR1, TLR4, TMED2, TMEM215, TMEM72, TMPRSS3, TNFSF14, TOPAZ1, TRIM55, TSKS, TTC36, UBE2T, UBE4B, UGT1A7, UGT2B7, VMO1, WEE2, WFDC5, ZNF200,
ZNF233, ZNF285, ZNF705A

Silenced gene: CACYBP
